Pediatric Idiopathic Dilated Cardiomyopathy GSE99321 2
Homo sapiens, Enrichr library RNAseq Automatic GEO Signatures Human

Study: GSE99321
Set type: genes differentially expressed between conditions of a GEO RNA-seq study

Up-regulated or higher (250):
ABCG2, ABHD11, ABHD18, ABTB1, AC004985.12, ACAP3, ACBD4, ADAM33, ADAMTS10, ADAMTS13, ADAMTSL5, AEBP1, AL592183.1, AMPH, ANKH, ANKRD23, ANKRD24, ANKRD33B, ANKS3, ANTKMT, APBB3, APOA1, APOE, AQP10, ARAP1,
ARHGAP33, ARHGEF28, ARIH2, ARVCF, ASB18, ASPRV1, ATP1B4, ATP5IF1, ATRNL1, BAIAP2L2, BEND5, BMP6, BRAT1, BRSK1, BTBD8, C1orf35, C1QTNF2, C1QTNF4, CAMK2B, CBY1, CCDC78, CCND1, CCND2, CDC50B, CDK10,
CDPF1, CENPA, CERS1, CFAP410, CFAP58, CFAP61, CHAD, CHKB-CPT1B, CLEC3B, CLIC3, COL16A1, COL7A1, COL9A1, COLQ, COMP, CPED1, CPT1B, CRACD, CRYM, DBH, DDAH2, DELE1, DHRS11, DIPK1B, DKK2,
DMKN, DNAAF3, DNPH1, DUSP26, DVL2, DYRK1B, EGFL8, EIF4EBP3, ENKD1, EPHX2, EVL, F3, FAM180A, FAXDC2, FBXO17, FBXO44, FCER1A, FCSK, FGF1, FGF17, FGF18, FGFR3, FHAD1, FLYWCH1, FMOD,
FRS3, FRZB, GARNL3, GATA6, GDF1, GDPD3, GLIS1, GPR27, GSDMD, HBA1, HCG4P3, HEY1, HHAT, HTR2A, HTR2B, HTRA1, HYI, INF2, INO80E, JAK2, KAT2A, KAZALD1, KCNA4, KCNJ4, KCNN3,
KIF13A, KLHDC9, KLHL13, LAMC3, LAMP5, LIME1, LIN7B, LRP5, LRRC1, LRRC24, LRRC77P, LTBP2, LTBP3, LTBP4, MAB21L1, MAEL, MAP6, MAPK15, MED30, MGST3, MIB2, MKRN2OS, MLYCD, MNMIP1, MSI1,
MST1R, MTURN, MZF1, NGEF, NME3, NPDC1, NPEPL1, NPPA, NSUN5P2, OXER1, P3H2, PAFAH2, PARP10, PDCL3P4, PDZD4, PGAM1P5, PGPEP1L, PI16, PI4KAP2, PIK3IP1, PLCE1, PLEKHG5, POLL, PPDPF, PPP1R3E,
PRCD, PRELP, PRMT2, PRRT2, PTGDR2, RADIL, RCCD1, REX1BD, RGS11, RP11-106M3.2, RP11-12A20.4, RP11-231P20.2, RP11-327P2.7, RP11-451G4.2, RP11-5A19.5, RRP7BP, SAMD11, SCN2B, SDSL, SFRP1, SFRP4, SGCG, SGSM2, SH2B1, SH3GLB2,
SIVA1, SIX5, SLC16A9, SLC25A27, SLC26A11, SLC38A3, SMAD6, SMAD7, SMOC2, SMPD3, SNAP47, SNHG28, SNRNP70, SOX15, SOX8, SPATA20, SRRM4, STK11, SYT2, TANGO2, TBC1D3D, TCEA2, TDRD10, TM7SF2, TMED4,
TMEM130, TMEM200B, TMEM204, TMEM240, TMEM80, TNFRSF25, TNK2, TNNI3, TNNT3, TSPAN32, TSPAN9, TSPOAP1, TSPYL3, TSTD1, USP11, WASH2P, WBP1, WNT9A, WTIP, ZC3H12B, ZNF428, ZNF541, ZNF775, ZNF853, ZSCAN18

Down-regulated or lower (250):
INSYN1, STXBP6, CNDP2, SMIM12, PAM, KPNA1, VPS13D, DIRAS1, SRGN, LAD1, ANKRD13A, MARCO, MTUS2, TIMM17A, TGM2, ITGB1BP2, LAMP2, SLC36A4, PAPSS2, ADAMTS15, HK1, SLC31A1, PIGS, HMOX2, JAK1,
RANBP6, KLHL2, EZR, CTSB, ABCC2, SMPD1, GTF3A, MTRR, CAPZA1, EFTUD2, SFXN2, WNK1, ERBB2, ZMPSTE24, STK39, MFSD1, TGFBR2, CD180, NIPA2, SCARB2, S100A9, LDHAP7, CLIC4, TUBA1C, TREM1,
DPH3, ACACA, PTGER2, SAMSN1, ANPEP, GNS, TUBB4B, DSP, CD300C, PPA1, FASTKD2, PSME3, KPNA2, PPP2R5A, FERMT2, TCP1, TLR8, PTAFR, PRXL2A, NOD2, LAPTM5, PTTG1, SGPP2, PSME4, NT5DC2,
LTV1, SLC36A1, PRKRA, H1-0, TUBA3D, SLC38A8, G6PD, LDHAP3, QSOX1, KCNH2, GPSM2, RPL9, C1orf105, HK2, HTATSF1P2, IL13RA1, A2M, MT-ATP8, LYVE1, PTDSS1, TCN2, TEAD2, TIGAR, FCGR2A, CTSC,
TLR4, PMM2, RBM47, CCR1, AQP3, TFPI, AACS, TMEM62, GLRX3, ADGRE2, YWHAZ, DEGS1, STAT3, LDHA, PARD3, GBF1, TLR2, GPATCH4, HSPB7, CNTN3, STRAP, PRDX6, DUSP13B, EIF4G1, SIGLEC9,
LILRB1, ABCB6, COL6A3, OSBPL11, AASS, CD59, IRAK1, ELOC, CHPT1, CADPS2, PSMD14, BMP7, HSPA14, MAFB, LACTB, OCRL, RNASE2, PEDS1, CD163, NAMPT, KIF2A, BCAT1, IGFLR1, TMTC1, USP14,
TBC1D1, TPRKB, IL10, FPR1, PLIN2, PSMA3, LILRB2, SNX4, PTP4A2, S100A10, SAMHD1, S1PR3, ADA, PALLD, AGFG1, FCGR3A, RNF145, GSPT1, SREBF1, CA14, TUBA3C, BCL6, FCGR1CP, PYGL, SMN1,
SMYD1, H1-2, CCNG1, TMBIM6, ESRP2, SERPINA3, AMD1, HOPX, GPR183, S100A8, IFI30, RP11-651P23.4, ELOA, KCNIP2, ANKRD28, AP1S2, SERPINB8, NAA15, CHAC2, C11orf52, LRRC32, TMEM53, ATP2A2, CHDH, CIAPIN1,
FCER1G, HCK, H2AZ1, AQP9, CD53, HHEX, GRB14, OSMR, NT5DC3, MRPL3, FCGR1A, MAP2K1, WASF1, ACVRL1, PPIL1, PLCL1, LILRA5, OSM, TEX2, CDKN2D, NID1, MCFD2, TMT1B, PPP3CC, SDCBP,
BLM, LILRA6, NLN, YIPF1, MBD2, CDC27, TUBA3E, DAB1, ATF6, SLC2A1, MYH6, PHACTR1, FARSB, RP4-539M6.19, DCUN1D5, ZP3, STEAP4, LPCAT3, DOP1B, FCGBP, ABCD3, PRKCD, PLP2, HNRNPH2, LGR4
